Mitoxantrone (dihydrochloride)_A-427
Homo sapiens, Harmonizome dataset Tahoe Therapeutics Tahoe 100M Perturbation Atlas

Mitoxantrone (dihydrochloride) perturbation in A-427 cell line (Tahoe Therapeutics)

Set type: drug perturbation
Association: gene-drug perturbation associations by differential expression of gene following drug perturbation
Measurement: gene expression by RNA-seq

Increased expression (100):
NLGN1 SEMA3A PDE4D MMP12 DCBLD2 BIRC3 YAP1 DST SEMA3C SCD SMC4 HMGA2 ROBO2 VMP1 NHSL1 ERRFI1 MKI67 TAS2R14 ECT2 ADIPOR2 USP34 HSP90AB1 ITGB1 ALDH1A1 PDGFC
CELF2 PCDH7 CRIM1 MACF1 CENPF EDARADD RRM2 ASPH ERBB4 ZSWIM6 SMCHD1 TOP2A DIAPH3 PRKDC DPYD SMURF2 TEAD1 POLA1 SPATS2 ANKS1B ADGRG6 CLTC AKT3 IMMP2L LRRTM4
NSD2 CCSER1 HSP90B1 ERC1 CDK6 SERPINB2 RERE SYNE2 CKAP5 PPP6R3 DTNA SNCA SLC38A2 HIVEP2 MED13L JMJD1C RAD51B TBC1D5 PRIM2 ATAD2 CMSS1 CEP192 PTGES3 FAF1 TENM3
TPX2 WNK1 TBL1XR1 ATP11A ANXA1 PMEPA1 LRPPRC MBNL1 NEBL HUWE1 PSMD14 SIPA1L1 HSP90AA1 HERC4 ASPM CEP128 CDH12 MED12L SPIDR PRELID2 GSK3B OSBPL8 AGAP1 EPHA6 RSRC1

Decreased expression (100):
GAPDH, TMSB10, TPI1, MDM2, FTL, AREG, RPS12, RPL23, PTMA, YBX3, RPS19, RPS8, RPL35A, RPS6, MYL12B, RPL26, TPT1, RPLP1, RPL34, RPLP2, CNRIP1, RPS3, RPL11, RPL19, VIM,
RPS13, RPL37, RPS21, RPL12, RPL9, MYL12A, RPS24, S100A6, RPS27A, RPL31, RPLP0, RACK1, RPS14, RPL37A, RPS23, RPL36, RPS27, YBX1, EIF1, ATP5F1E, RPS2, RPL8, RPS4X, RPS29, RPS15,
HMGA1, ATP5F1B, RPL27A, EGR1, ACTG1, RPL36A, GPX1, RPL27, RPS16, RPL7, HLA-A, RPS17, COXFA4, RPL38, EEF1G, HSPB1, RPL17-C18orf32, RPL32, POLR2A, PFN1, H3-3B, PTMS, S100A9, RPS10, RPL5,
DDX5, RPS20, UBE2D2, POTEF, RPS25, FAM162A, RPS11, PSMA7, GNAS, HLA-B, ARPC2, NACA, RPL10A, PABPC1, GCG, UQCRB, RPL18, TUBB6, KRR1, UQCRQ, S100A10, RPL28, RPL30, TGM2, RPS5
